# GSE164505,GSE164506 3 V 1 INDISULAM HUMAN

Organism: Homo sapiens
Source: Enrichr library RummaGEO DrugPerturbations 2025
Set type: genes differentially expressed after treatment with a drug or compound
Resource: https://rummageo.com/

Up-regulated or higher (282):
ACVR2A, ADAMTS8, ADGRA1, AGTR2, AMIGO2, ANGPTL3, ANKRD36, ANKRD36C, ANKS1B, APOBEC4, ARHGEF7, ARMCX2, ARSD, ASPN, ATP9A, B3GALT1, B3GALT5, BACE2, BDKRB2, BEND7, C1RL, C2orf15, CACNA1D, CACNB2, CACNB4,
CAMK2B, CCDC152, CCDC175, CCR3, CCR5, CDO1, CEBPE, CELF5, CFC1, CHDH, CLEC5A, CLVS2, COBL, CPE, CPNE5, CPXM1, CRACDL, CRHR1, CSPG5, CTNNA3, CX3CR1, CXCL14, CYB5R2, CYP1B1, CYP2C8,
CYTIP, CYYR1, DACH2, DACT1, DCLK1, DDX3Y, DLGAP2, DOCK9, DOK5, DRC11, DSCAM, DST, DTNA, EDA2R, EFS, EGR4, EIF1AY, ELAPOR1, ENO4, ENTREP2, EPB41L4A, ERBB4, ERC2, EVI2B, F5,
FAM131B, FAM162B, FAM20C, FOXA2, GABRA5, GALR1, GARIN6, GATM, GLP1R, GLT1D1, GOLT1A, GPR39, GPRASP1, GRIA2, GRM5, GSTM1, GSTO2, GUCY1A2, H3-4, HCAR1, HCAR2, HCAR3, HCK, HCN4, HEPACAM,
HIVEP2, HPS1, HSPA12A, HTRA1, IRAK3, ITGB8, KCNIP1, KCNIP3, KCNJ6, KCNK1, KCNMB4, KCNN2, KCNQ3, KCNS2, KDM5D, KIAA0825, KIT, KL, KLHDC8A, KRT86, LGI2, LRRC37A3, LRRC4B, LRRC7, LZTS1,
MAGEA8, MALRD1, MAP3K7CL, MAPK4, MARK1, MEST, MGAT4A, MPP2, MPP3, MRAS, MYH16, MYL9, NBPF4, NCAN, NEGR1, NEUROD4, NIPAL2, NLGN4Y, NLRP14, NR3C1, NXF2, NXF2B, OMD, OMG, OR10Z1,
OR4F3, OR51E1, OTOGL, P2RY13, PABPC5, PAPPA, PATE1, PATE2, PATE3, PAX8, PCDHA4, PCDHA5, PCDHB11, PCDHB5, PCDHGA5, PCDHGA7, PCDHGB5, PCSK2, PGA3, PHACTR3, PIEZO2, PIRT, PKP3, PLD5, PLN,
PLPPR1, PNPLA4, POTEG, POU6F2, PPFIA2, PRG2, PRKCB, PRKD1, PRKG2, PRR16, PSD2, PTCHD4, PTER, PTPRD, PTPRG, PZP, RAD51AP2, RCBTB2, RGPD2, RGPD5, RGPD6, RGPD8, RGS22, RGS7, RHEX,
RPL10L, RPS4Y1, RTN1, SAMD4A, SATB2, SBK2, SCML4, SCN7A, SDK1, SEL1L3, SERPINA6, SERPINE2, SH3GL2, SHROOM2, SHTN1, SLC10A1, SLC17A6, SLC1A1, SLC1A2, SLC25A24, SLC30A10, SLC35F3, SLC38A4, SLC44A5, SLC6A11,
SLC9A7, SMIM14, SMOC1, SNX10, SNX25, SP140L, SPACA5, SPATA22, SPATA6L, SPESP1, SPOCK1, ST18, ST8SIA5, STXBP5L, SV2C, SYNGR3, SYT13, SYTL4, TACR1, TAFA5, TCERG1L, TFF3, THBS1, THBS4, TKTL2,
TMCC3, TMEM163, TMEM196, TMEM233, TMPRSS11D, TMSB4X, TMSB4Y, TNNC1, TPTE, TRPC7, TTC9, TUNAR, UBASH3B, UNC5D, USH2A, USP17L7, USP9Y, UTY, VAT1L, VAV3, VSNL1, WNK3, WNT5A, WSCD1, WWC3,
XYLT1, ZFY, ZNF365, ZNF415, ZNF460, ZNF521, ZNF662

Down-regulated or lower (187):
ZNF217, TRPA1, ASIC1, GBGT1, CPNE4, TLX1, MAGEA2B, GNAO1, EML1, TUSC1, HTR2C, CRTC2, UNC5B, HOXC4, PLP2, CD248, PTGER2, ID1, MOK, PITX2, TSPAN8, EGLN3, SMCO4, SLC35F2, NQO1,
CPNE7, L1CAM, TSPO, OPN1SW, GATA3, ADAMTS7, ELOVL2, LGR5, CYSLTR2, TRIM55, RIBC2, FUT9, CBLN4, PRRG1, BCL3, CRH, WNT6, MAGEA2, RPS6KA2, RD3, CABP1, HS3ST2, WASF3, AKR1E2, FFAR3,
SHOX2, IRX6, PRMT2IP, ARHGAP4, HCN1, HLA-E, KCNIP4, FAM43B, GATA4, KCNJ12, LIN7A, FXYD6-FXYD2, SH2B3, PTH2R, CLCNKA, CISH, RGS16, PPP1R3B, SLC29A2, AGPAT2, AKR1C2, TMEM51, SOX7, PCOLCE, GPR63,
NQO2, DLX4, TBX22, STC2, NPIPB3, ADGRE5, STC1, CDK5R2, INPP5J, TRIM29, GATA5, USP22, CYB561, CNRIP1, CHAC1, ANXA2R, RERG, ARHGEF16, IFNLR1, SDSL, TMT1A, DDN, ATF7IP2, ARL9, DOK4,
USB1, NAPRT, TAF15, PRRT4, SLC27A6, ADGRL2, TNFSF9, PRR14, ANP32B, SDC2, CHCHD10, SYCP2L, C1orf226, IFI16, HOXC13, APOBEC3C, KCNH2, NRG1, LPCAT2, TMEM145, TPBGL, IL13RA2, AQP10, VAX2, NT5C1A,
ATN1, S100A11, SCARB1, SLC2A3, INF2, HOXD11, TNNI3, CPNE8, EMILIN1, AKR1C3, BCL2L12, SHANK1, THY1, NSMF, ATXN2L, SLC25A43, SLC18B1, PRIMA1, BCHE, GDNF, LMO3, CDH24, TMEM204, ZNF114, EDIL3,
CDON, RTL5, LEF1, ADAMTS19, PPDPF, NXPH2, CCDC85B, ABCC1, SNAI1, STRA6, P2RY6, GABRA1, FAM222A, RPH3A, LYN, EMP2, SLITRK6, BASP1, ST6GAL1, LHX9, ITPKA, FAM50B, FBXL16, TPSG1, PDGFRL,
FOXN4, CD55, POM121, TMEM229A, NMNAT2, SLC7A2, SLITRK1, GALNT15, CASP7, FGF20, CCNK, CARMIL2

Study: GSE164505, GSE164506
